CPC006 HT29 6H-promazine hydrochloride-10.0
Homo sapiens, Enrichr library LINCS L1000 Chem Pert

Set type: genes differentially expressed after treatment with a drug or compound
Resource: https://clue.io/

Up-regulated or higher (12):
DLGAP4, CLPX, ADH5, DSG2, EP400, DUSP7, BATF, FGFR4, CA12, NAXD, NOTCH1, CBFA2T2

Down-regulated or lower (5):
ADCK2, DDX28, FAM234B, HOXB8, URI1
